Gene list: AE-70-QB23_1uM
Species: Homo sapiens
Database: Harmonizome dataset NIBR DRUG-seq U2OS MoA Box Gene Expression Profiles
Description: Dose=1uM, Trifluperidol targeting CYP2D6 (Novartis, 5567)
Link: https://pubchem.ncbi.nlm.nih.gov/compound/5567
Set type: drug perturbation
Association: gene-drug perturbation associations by differential expression of gene following drug perturbation
Measurement: gene expression by RNA-seq

Increased expression (9):
CCT7 PPDPF TRMT112 VIM TIMP1 TUBB4B GAPDH UBC RPS18
